Lead(IV) Acetate-600 mg/kg in Saline-Rat-Bone marrow-3d
Rattus norvegicus, Enrichr library DrugMatrix

Set type: genes differentially expressed in rat or human cells and tissues after a compound
Resource: https://ntp.niehs.nih.gov/drugmatrix/

Up-regulated or higher (328):
Abcb10, Acaa2, Acta2, Adra1b, Adsl, Auh, Akap17a, Akr1a1, Akr7a3, Akt1, Alpk3, Amfr, Ankib1, Ankrd10, Ankrd13c, Anxa1, Arap1, Arhgap27, Arhgap45, Arl5c, Arl8b, Arpp21, Arrb2, Asic3, Asxl1,
Atp13a1, Atp2b1, Atp5f1a, Atp5f1c, Atp5f1d, Atp5mc1, Atp5mc3, Atp6ap2, B3GNT1, Baat, Bkgd, Blk, Bst1, Btf3, C1h9orf40, C1qbp, Calm3, Capn15, Cavin2, Cblb, Cbln2, Ccl6, Ccnt2, Ccr1, Cd1d1,
Cd2bp2, Cd37, Cd44, Cd74, Cdc42ep3, Cdca4, Cdk11bl1, Cdkn3, Cebpd, Cfl1, Chchd3, Chd4, Cib1, Cic, Clcn1, Clta, Cnpy3, Cox18, Cox5a, Cs, Csrp1, Cstb, Ctbp1, Ctla2a, Cxcl12,
Cxxc5, Dapk1, Ddx42, Dhx38, Diaph1, Dnajc9, Dusp7, Dync1li2, Dyrk2, Eef1b2, Eef2, Eif3h, Ewsr1, F5, Faap24, Fam193b, Fam98c, Fbxo11, Fcmr, Fcna, Fermt3, Fgl2, Fhl1, Flna, Fmnl1,
Galnt2, Ghdc, Git2, Gle1, Glul, Gmfg, Gp5, Gpr21, Gpsm3, Gsta2, Gstp1, Gtf2h5, Gypc, H2ax, H2az2, HIAT1, Hk1, Hmbs, Hmga2, Hmgb1, Hmgb2, Hmgn1, Hmox1, Hnrnpk, Hnrnpm,
Hrg, Hsbp1, Hspe1, Id2, Ifngr1, Itpa, Jagn1, Jchain, Jmjd1c, Katnbl1, Kcna2, Kdelr1, Lage3, Lamtor2, Lcp2, Ldha, Ldhal1, Ldhb, Lgals1, Lgals3, Lig4, Limd2, Lmo4, LOC120101643, Lrg1,
Lsm5, Lyl1, Lypla2, Lyz2, Macroh2a1, Mdc1, Med1, Mfn2, Mgst1, Mif, Mki67, Mrps5, Msl2, Mta2, Mtarc2, Mtdh, Mthfd2, Mvk, Mxd4, Mybl2, Myh9, Myl11, Myo9b, Nap1l1, Ncapd2,
Ndufa3, Ndufa5, Ndufb7, Nfe2, Nfe2l2, Nin, Nisch, Nme2, Npm1, Nptxr, Npy, Nup107, Nxt1, Oas1k, Oser1, Otud4, Pabir1, Pacc1, Park7, Pcbp1, Pdlim1, Pecr, Pgap6, Pgls, Phb2,
Pkd2, Pklr, Pld2, Polr2f, Popdc2, Ppp4r3a, Psmb4, Psmd2, Psme2, Ptpa, Ptpn11, Ptpn6, Ptprj, Pts, Qki, Rab24, Rab8b, Rasa3, Rbbp7, Rbm3, Rbpms2, Rere, RGD1561181, Rhog, Rnasek,
Rnasel, Rpia, Rpl10, Rpl10a, Rpl32, Rpl35a, Rpl39, Rps10, Rps11, Rps17, Rps19, Rps20, Rps3a, Rps6, Rps7-ps20, Rps8, Rrm1, Rrp7a, Rsad2, RT1-Da, Runx1, S100a4, Samd9, Scn4a, Sec31a,
Selenoh, Septin5, Serpini2, Sert1, Sh3bgrl3, Shisa5, Skap2, Slc40a1, Slc7a9, Smap2, Smox, Snrnp200, Snrpb, Snrpel1, Snx5, Son, Spop, Src, Srgn, St3gal5, Stk10, Stk38, Stmn1, Stt3b, Syvn1,
Tacr1, Tagln2, Tcp1, Thada, Thrap3, Tk1, Tln1, Tm9sf1, Tmem147, Tmod1, Tnf, Tollip, Tpm2, Tpm4, Tpt1, Trim27, Tsc22d4, Ttyh3, Txn1, Txnip, Tyrobp, Uba2, Ube2j2, Ubxn6, Uhrf2,
Uqcrh, Usp5, Utp3, Vdac2, Vdac3, Vim, Vmp1, Vps51, Vps72, Vsir, Vwf, Wbp1l, Wbp2, Wdr1, Wdr13, Wdr83os, Wipf1, Ybx3, Ypel4, Ywhah, Zc3h15-ps3, Zdhhc20, Zfc3h1, Zfp36l1, Zfp36l2,
Zfp469, Zfp638, Zranb2

Down-regulated or lower (272):
Abcb6, Abtb1, Abtb2, Acp5, Acsl3, Actl6a, Acyp1, Adora1, Akap4, Akt2, Alad, Alas2, Als2cl, Anapc15, Anp32e, Ap1s2, Ap2m1, Apeh, Arf5, Arhgap11a, Arid2, Arl4a, Armc10, Atg101, Atosb,
Atp1b1, Atp1b3, Babam2, Bcas2, Bcl2l13, Bles03, Bloc1s2, Bnip3l, Bpgm, Bsg, Bzw1, C1h11orf58, Ca2, Ca3, Canx, Carhsp1, Ccdc59, Ccna2, Cd36, Cd63, Cdc25b, Cdc42, Cdk1, Cdkn2c, Cdr2,
Cenpt, Chtopl1, Ckap5, Clk4, Cmpk1, Cmpk2, Cnn2, Cnppd1, Col10a1, Col1a1, Col9a2, Commd6, Copb2, Cox17, Cox7b, Csde1, Cul3, Ddx27, Dek, Dennd5a, Dhrs1, Dlgap5, Dstn, Dusp11, Dusp2,
Dynll1, Eapp, Eef1e1, Egln1, Eif2ak1, Eif2s1, Eif4a1, Eif4e2, Eif4g2, Eif5, Emb, Fam111a, Fbxl5, Fbxo7, Fbxo9, Fech, Foxa3, Fth1, Furin, Gadd45a, Gata1, Gclc, Gclm, Ggh, Gpc1,
Gpnmb, Gss, Gtf2b, Guk1, Hadh, Haus4, Hemgn, Hipk1, Hnrnpa1, Hnrnpf, Hopx, Hp, Hprt1, Hspa5, Hspa8, Ibsp, Idh3g, Ifit1, Ifrd1, Ifrd2, Inhbe, Isca1, Ivd, Ivns1abp, Kcnn4,
Kdelr2, Kel, Khk, Kifc1, Pnp, Kntc1, Lamp1, Lbr, Lcn2, Lcp1, LOC120102456, LOC366772, Lsp1, Maf1, Manbal, Mat2b, Mbd3, Mcm4, Med25, Mier1, Minpp1, Mknk1, Mkrn1, Mmp14, Mmp9,
Mpp1, Msrb1, Myof, Naxe, Ncaph2, Ndel1, Ndufb10, Nedd4, Nkg7, Nlgn2, Nme6, Nudt4, Nup153, Nup88, Odc1, Ola1, Osbpl9, Ostf1, P4hb, Pcna, Pcolce, Pdia3, Phospho1, Pitpnb, Plac8,
Plbd1, Plcl2, Plod2, Plrg1, Pnpla2, Pnrc2, Polr2c, Ppm1b, Ppp1cb, Ppp1cc, Ppp2r1b, Prc1, Prdx1, Prdx2, Prdx4, Prf1, Prg2, Prph, Prr13, Prr14, Psmb10, Psmb3, Psmb7, Psmd13, Ptpro,
Puf60, Rack1, Rapsn, Rasgrp2, Rb1, Rcn3, Rexo2, RGD1564906, RGD1565157, Rgr, Rhoc, Rnf10, Rnf139, Rpl12, Rpl6, Rps15, S100a9, Sar1b, Sdf2l1, Sec22b, Selenop, Septin9, Serp1, Sfpq, Sike1,
Slc16a1, Slc4a1, Slc7a5, Slc7a7, Slpi, Smco4, Snx3, Sparc, Spc24, Spcs3, Spp1, Srd5a3, Srsf11, Srsf5, Stradb, Swi5, Syk, Taldo1, Tfrc, Tgfbr1, Timm8a1, Tle5, Tmcc2, Tmem14c, Tnc,
Top1, Tprg1l, Trak2, Trim28, Tspan8, Tuba1b, Tubb4b, Tubb5, Ube2b, Ube2r2, Ube2z, Ubl4a, Ubqln1, Ubqln4, Urm1, Urod, Vamp4, Vps36, Wdr45, Xpo7, Ypel3, Zup1
